Genes Up-Regulated In iSPNs Of 3 Mon HdhQ170 Vs HdhQ20 PMID32681824
Homo sapiens, Enrichr library HDSigDB Human 2021

Study: PMID:32681824
Set type: gene signatures collected for Huntington's disease research
Resource: https://www.hdinhd.org/

Genes (41):
ABCA7, LBHD1, HCN3, DACT1, SPNS2, PLOD1, FAAP100, EEA1, CEP78, HYKK, CASP3, DHTKD1, COL4A1, FAM107A, EXD2, SLC5A5, VWA3A, MT-ND2, MT-ND6, DPP10, RPRM, HAPLN4, AHSA2P, HMGB1, MT-CYB,
NR4A2, USP6NL, MT-CO1, TRAF3IP3, DPYSL3, CKLF, RNR2, GABRA3, ZFP36L1, PHACTR2, FBXL4, GGACT, ELAVL2, ZNF35, CCDC117, OTX1
